Futibatinib_MIA PaCa-2
Homo sapiens, Harmonizome dataset Tahoe Therapeutics Tahoe 100M Perturbation Atlas

Futibatinib perturbation in MIA PaCa-2 cell line (Tahoe Therapeutics)

Set type: drug perturbation
Association: gene-drug perturbation associations by differential expression of gene following drug perturbation
Measurement: gene expression by RNA-seq

Increased expression (100):
TXNRD1, FTH1, HSP90B1, HSPA5, RAI1, EZR, PABPC1, EEF2, LOC112694756, PHLDA1, GARS1, TMEM41B, P4HB, GPRC5A, RTN4, HMGA1, ZFP36L1, YBX3, BRD4, AREG, TOP1, PHLDB2, KPNA4, CENPF, SPRED2,
IGF2BP2, TOP2A, FOSL1, MORF4L2, IGF2BP3, MAP1LC3B, ITGB1, GOLGA4, TNFRSF6B, NUP58, PRRC2C, ARHGAP29, SRRM2, PTP4A2, PPP2R2A, RBM25, MKI67, ENO2, IBTK, TSC22D2, PPIG, EMP1, TAF1D, TCEA1, USP36,
RPS6KA3, PSME4, ATN1, EIF3A, MIS18BP1, EEF1G, EIF1, PDIA5, ACBD3, GPAT3, EIF5B, BRD2, HYOU1, KDM6B, ATXN2L, SPRY4, CALU, RAB2A, SLC38A2, SRP54, WDR43, JMJD1C, KIF14, MYC, MT1E,
SPAG9, SLCO4A1, MSN, MTDH, CELF1, TNFRSF10B, DNTTIP1, COPA, WWTR1, SLC20A1, ARL6IP1, EPRS1, RNF145, SLC7A1, PCBP2, PRRC2A, CENPE, EP300, UBE2B, CDCP1, MT1X, SHC1, PER1, PCM1, YBX1

Decreased expression (100):
TP63 NFAT5 IMMP2L DST CD44 PSD3 GBE1 CADM2 SEMA3A ZDHHC14 EHBP1 STAT1 VIM HLA-B RASSF8 TNS3 IL1RAPL1 TSC22D1 PRELID2 SEMA3C CSMD3 SERPINE1 PARP14 DPYD RIGI
PDE10A AGAP1 DLG1 RAD51B EPHA4 TMSB4X RNF213 EFNA5 DNER SDK1 FMNL2 SP100 CFAP299 EIF2AK2 HDAC9 MYOF DDX60L SOD2 VCL GNGT1 LPP EXOC4 APP PLSCR1 KCNMA1
TPT1 MACF1 IFIT3 WARS1 PTK2 DENND1A EGFR ENO1 TANC2 RPL35A TTC28 DOCK11 IFIH1 ARHGAP5 AEBP2 DPH6 IFI6 PIAS2 CAPRIN2 TM4SF1 SMYD3 KDM4C IFIT2 SERPINA3 ZC3HAV1
TPRG1 PARD3 SRGAP1 TAS2R14 FNIP1 MCTP1 DOCK1 ZNF217 PTMA CFLAR ERRFI1 SPIDR MGAT5 RPS24 SLC39A10 NPAS2 LRRC49 BICD1 TRIO PHF3 BCAR3 BABAM2 OAS3 GAPDH ZSWIM6
